Gene set: BRD-K80803211
Species: Homo sapiens
Database: Harmonizome dataset LINCS L1000 CMAP Chemical Perturbation Consensus Signatures
Set type: small molecule perturbation
Association: gene-small molecule associations by differential expression of gene following small molecule perturbation
Measurement: gene expression by L1000 assay

Increased expression (197):
ADSL, RNASEH2A, MTERF3, GET3, ADH5, RMDN1, ELOC, PSMA5, PLS3, TNNI1, GPALPP1, CALD1, RFC3, NDUFS1, NTAQ1, SNRPB2, DNAJB5, RABEPK, GFOD1, PNO1, MRPL57, MRPL33, FAM216A, SNRPB, PRIM2,
TMEM14A, RIOX2, SARDH, ACYP1, SEM1, NDUFB6, CYC1, METTL5, RPP40, CNIH4, WASHC3, AP3S1, ATP5MC3, NARS2, TMEM126B, GGH, NEDD4, SLC25A32, MRPS15, ALDH1B1, DSCC1, DDA1, EXOSC5, C19orf53, SPIN1,
NDUFA8, MRPL39, ANKRD2, TIMM8B, TNNI2, SOX15, ZC3H15, NXT1, UCHL3, FKBP3, WDR12, RPL26L1, F2RL1, MRPL13, COPS5, TPGS2, TOMM22, ATP5PB, TEX13A, ADRB1, SDHD, MRPL22, LSM12, FABP5, MYL11,
AGAP1, NDUFA7, DPM1, RAD54B, MRPL16, C1QBP, NHP2, H1-1, UQCC1, MRPL17, SPIDR, SNRPE, LRRC20, TMEM230, NCS1, TES, EEF1E1, DSTN, PYGM, ARRB1, DMAC2L, NPR3, MRPL42, MDH1, SNRPD2,
TSLIG2, CAV3, LDHA, SUGCT, MCTS1, CD300A, ACTN3, RBFOX1, CDKN3, ATG3, AMZ2, PNPO, CAVIN2, ATP5PD, LGALS1, PCDH8, PPP1CB, GEMIN6, CCDC51, HIGD1A, SLC39A4, ARMC1, EEF1B2, NDUFB3, PRMT3,
OSGEPL1, CSNK1G3, SLC50A1, POU4F3, MED28, NUP37, FN1, TPM4, TXNL4A, EIF3M, UBE2N, THOC7, MRPS7, CKS2, RBBP9, TIMM10, MRPS28, CD58, FASTKD3, RB1, HNF4A, C11orf58, SSR3, MRPL3, KLF5,
ANKRD53, ATP5F1C, WDR3, KHDRBS2, CETN3, MCAM, SMYD2, AK2, TPRKB, TIMM17A, ESD, PAM16, MINDY3, MYBPC2, ATP2A1, UFM1, BORCS8, ALG5, KLHL41, MYL12A, CCND1, MTX2, OSTF1, TNNC2, MYOT,
DCHS1, HOXA6, AP1S1, GPN3, PDLIM3, ROBO3, VASP, RPL35, PAICS, MYL12B, RARA, MAIP1, GTF3A, MEST, UBE2NL, CACNA1S, STK4, MRPL19, TPM3, LILRP2, PTCD3, TBXAS1

Decreased expression (222):
RBM6, CHD8, DHX8, OS9, ZC3HAV1, POLR2A, PHF8, NXF1, CFAP45, RBM10, GCC1, B4GALT3, ZBTB40, LUC7L, ABCF1, UBA1, RETREG3, SETD4, USP47, GON4L, BAZ1B, SEC16A, KMT2A, RUBCN, MCM3AP,
MEPCE, ERCC5, NALF2, IFT122, HCFC1, PLCH1, STX4, RNF40, ZNF671, CHERP, USP21, ZNF862, CLSTN1, MLYCD, MAN2C1, ZNF672, SETD1B, OFD1, RANBP10, TMBIM6, LRP2BP, DENND4B, IQCE, CCPG1, SAFB2,
SETD2, TFIP11, POFUT2, ZRSR2, GAK, AFTPH, ZBTB24, VPS9D1, NASP, WAPL, TXLNA, GOLGB1, BTRC, CTCF, TYK2, MARF1, GSDMB, NFRKB, SSRP1, ZBTB39, DNAI2, DCAF8, ACADVL, ST7, BCAN,
INTS15, LUZP4, ZNF318, DLG3, USP11, DCTN5, SND1, EZH1, KIF4A, SEC63, TRIP12, POU6F1, YLPM1, HNRNPA1, VPS4A, CNOT1, AGO1, WDR37, SRRT, ERCC3, SETX, RBM5, PYHIN1, SUGP1, TRANK1,
CHMP7, DDX24, BCR, ERMAP, AFF1, SF3B3, TAF15, GOLGA3, EDC4, SON, UST, TENT4A, AMMECR1, PTEN, DYRK1A, ATAD2B, ABCF3, GABBR1, ARHGEF2, PPIL2, PLEKHB2, EGLN1, SPG7, SIK3, CX3CL1,
DCAF11, TNPO3, ARAF, EP400, ANKMY1, PIK3CB, PBX1, NOD1, DCAF1, CYLD, FLRT1, PASK, CRKL, EIF2AK2, PARP12, ELANE, MTMR3, CCDC81, FKBP4, POLDIP3, CDK11A, PGAP3, TBC1D10B, SLC61A1, SYNE1,
TREML2, TCF25, LPAR2, RFWD3, PI4KB, GABARAPL1, ACTR1A, ZNF75D, IP6K1, SLC35A2, ZC3H12A, ADAMTS9, ZNF84, CCNO, CCNI, LRCH3, ZBTB17, FIG4, CCR2, PDHA1, MCM9, ZCCHC8, CMTR1, TERF2IP, GORASP1,
FOXJ2, AHI1, MKRN1, CUL9, ZSWIM8, NUMA1, TRIP11, ARFGAP2, HNRNPM, FAM184A, UBQLN2, UBE2L3, RBM15, PPP2R1B, SF3B2, CRAT, TERF2, SNRNP70, LY9, ARHGEF7, FAXDC2, SAFB, UBE2Z, GOLGA8A, KLHL22,
PHF21A, SETD1A, DDI2, TRAFD1, WDR6, KDM7A, ZNF432, PRDM10, GTF3C1, MED23, GOLGA1, INSR, WASF2, PSEN1, UBXN6, BANP, CALCOCO1, WWP2, JADE1, SPECC1L, CASC3, GATAD1
